Silenced gene: SLC39A4
Species: Homo sapiens
Database: CM4AI KOLF21J CRISPRi Gene Perturbation Atlas, Harmonizome

Up-regulated genes (218):
ABCC11 ADGRA2 AICDA ALDH3B2 AMN ANXA2R APOH ARSF ASB12 ASB4 ASPG ATOH8 AZGP1 BCAS1 C12orf71 C3orf80 CACNA2D4 CAGE1 CAV3 CCDC121 CD3E CFAP184 CHD4 CHRNA6 CHST5
CIMAP1B CIMIP3 CLCNKB CLDN34 CLIP4 CLPSL2 CLVS1 CNMD CNTFR CTH CXCL14 CYBB CYP26B1 CYP4F12 DDX5 DEFB1 DEFB109B DIPK2B DLX3 DNAAF1 DNASE1L2 DSG1 DUSP8 EIF4H EPCIP
EPHB3 FAM3C FAT4 FGF10 FGFBP1 FRK FRMD7 GBA3 GGTA1 GHRH GLRA3 GNL3 GPAT2 GRAPL GRHL3 H3C14 H4C3 HDDC3 HIC1 HLF HMGB4 HNF4A HTR3E HYCC2 IGFL2
IL1A IL1R1 IL4I1 IL6 ILDR2 IRGM IRX5 ITGAD ITGAX ITGB7 ITIH2 KAZALD1 KCNS1 KLHL10 KLRK1 LDHAL6B LGALS7B LGI1 LOC114841035 LPO LY96 LYL1 MAP6D1 MEIOB MEP1B
METTL21C MRLN MROH5 MRPS26 MSH4 MT1M MYO15B NANOS3 NEUROD2 NFE2 NOG NOXO1 NPIPB15 NUCLEOLIN NUDT7 OASL OCSTAMP OR10A2 OR14A2 OR2G6 OR52H1 OTUD5 OXGR1 PAIP1 PALMD
PARVG PATE2 PCDH8 PCDHGA3 PDZD9 PEX12 PEX19 PKNOX1 PLAAT2 PLAT PLEK2 PLEKHG7 PLGLB2 PNMA6F POMC POU4F1 PPBP PPP1R14D PPP1R3G PRB4 PROZ PRR13 PRSS22 PRUNE2 RASA1
RAX RBBP8NL RGS4 RNASE6 RNF111 ROPN1B RPA1 RRN3 RS1 RSRC1 RTL5 RUNX3 SAA2 SAA4 SALL4 SCHIP1 SENP7 SLC18A1 SLC25A31 SLC25A34 SLC26A9 SLC29A4 SLC30A4 SMIM31 SMPX
SP5 SP6 SPAG6 SPHKAP SPMIP1 SSTR1 ST18 STARD6 STMND1 STOML1 SYCP2 TAS2R1 TAS2R19 TAX1BP3 TBC1D26 TEX12 TEX29 TEX36 TGM1 TLN2 TMEM35A TMOD4 TMPRSS15 TOMM6 TSGA13
TTC13 TTC36 TXLNB UBLCP1 UBXN8 UCP3 UTS2B VCX VCX3A WDR93 WNK1 ZAR1L ZBTB16 ZC2HC1B ZC3H12B ZNF436 ZNF529 ZNF705D
